CRCGN013_HEPG2_24H:O10
Homo sapiens, Harmonizome dataset Carcinogenome Chemical Perturbation Carcinogenicity Signatures

isobutyraldehyde 5.1 um perturbation at 24 h in HEPG2 (Carcinogenome)

Set type: small molecule perturbation
Association: gene-small molecule perturbation associations by differential expression of gene following small molecule perturbation
Measurement: gene expression by L1000 assay

Increased expression (23):
- LCN2 (lipocalin 2)
- MINDY1 (MINDY lysine 48 deubiquitinase 1)
- LAGE3 (L antigen family member 3)
- DENND2D (DENN domain containing 2D)
- UBQLN2 (ubiquilin 2)
- IKZF1 (IKAROS family zinc finger 1)
- GPATCH8 (G-patch domain containing 8)
- ABHD6 (abhydrolase domain containing 6, acylglycerol lipase)
- CXCL2 (C-X-C motif chemokine ligand 2)
- H2BC12 (H2B clustered histone 12)
- ADAT1 (adenosine deaminase tRNA specific 1)
- SFTPB (surfactant protein B)
- LGALS8 (galectin 8)
- CEP57 (centrosomal protein 57)
- E2F2 (E2F transcription factor 2)
- MLLT11 (MLLT11 transcription factor 7 cofactor)
- RPP38 (ribonuclease P/MRP subunit p38)
- GADD45A (growth arrest and DNA damage inducible alpha)
- GPER1 (G protein-coupled estrogen receptor 1)
- HLA-DRA (major histocompatibility complex, class II, DR alpha)
- AGL (amylo-alpha-1,6-glucosidase and 4-alpha-glucanotransferase)
- DEFA4 (defensin alpha 4)
- ECD (ecdysoneless cell cycle regulator)

Decreased expression (31):
- PCNA (proliferating cell nuclear antigen)
- NT5DC2 (5'-nucleotidase domain containing 2)
- GNAS (GNAS complex locus)
- FIS1 (fission, mitochondrial 1)
- CD320 (CD320 molecule)
- GOLT1B (golgi transport 1B)
- TRIB3 (tribbles pseudokinase 3)
- INPP1 (inositol polyphosphate-1-phosphatase)
- SMNDC1 (survival motor neuron domain containing 1)
- GDF15 (growth differentiation factor 15)
- KDM3A (lysine demethylase 3A)
- CNDP2 (carnosine dipeptidase 2)
- MRPS2 (mitochondrial ribosomal protein S2)
- NUP85 (nucleoporin 85)
- LDHD (lactate dehydrogenase D)
- IARS2 (isoleucyl-tRNA synthetase 2, mitochondrial)
- EIF5 (eukaryotic translation initiation factor 5)
- PKIG (cAMP-dependent protein kinase inhibitor gamma)
- TARBP1 (tRNA guanosine 2 -O-methyltransferase TARBP1)
- PPP2R5E (protein phosphatase 2 regulatory subunit B'epsilon)
- LAP3 (leucine aminopeptidase 3)
- G3BP1 (G3BP stress granule assembly factor 1)
- HSD17B11 (hydroxysteroid 17-beta dehydrogenase 11)
- PCCB (propionyl-CoA carboxylase subunit beta)
- RRP12 (ribosomal RNA processing 12 homolog)
- ABCB6 (ATP binding cassette subfamily B member 6 (LAN blood group))
- SLC35F2 (solute carrier family 35 member F2)
- AZGP1 (alpha-2-glycoprotein 1, zinc-binding)
- ST6GALNAC2 (ST6 N-acetylgalactosaminide alpha-2,6-sialyltransferase 2)
- WASHC4 (WASH complex subunit 4)
- DNAJB6 (DnaJ heat shock protein family (Hsp40) member B6)
